Gene set: Amygdala And Hippocampal Pyramidal Neuron Gene Module PMID19638972
Species: Mus musculus
Database: Enrichr library HDSigDB Mouse 2021
Study: PMID:19638972
Set type: gene signatures collected for Huntington's disease research
Resource: https://www.hdinhd.org/

Genes (129):
Rhob, Pcdha11, Ube2a, Cox6a2, Tgfbr2, Dusp19, Sec24d, Lrrc3b, Eid1, Bsdc1, Pcdha8, Ube2k, Pcdhac1, Zmym3, Mims2, Olfm3, C1qtnf12, Cep89, Slc35f4, Pde4b, Tppp3, Cd151, Abcc5, Rnf227, Tle1,
Pcdha7, Syt17, Plat, Rmc1, Adat3, Ebpl, Stambpl1, Cd81, Ppp4r2, Xpr1, Rac1, Mapk1, Neo1, Pcdha1, Jak2, Slc16a2, Nvl, Foxo3, Hsd17b10, Serbp1, Gcnt2, Rps6, Ntm, Faap24, Pcdha3,
Clip4, Armc10, Agmat, Camkk1, Sh3d19, Igbp1, Kcnmb2, Cdk14, Nifk, Mrpl3, Aktip, Gga2, Endod1, Cacnb3, Rhoq, Rpl15, Bid, Pcdha9, Ssb, Bcl2l11, Cps1, Clu, Bin1, Dock9, Pcdha10,
Scamp4, Armcx5, Dusp26, Hmgn5, Pcdha5, Agap1, Pcdhac2, Slc2a1, Glipr1, Tab2, Gstp1, Pcdha4b, Ccng2, Prkcg, Rab8b, Tsc22d1, Sema4a, Cdt1, Nnat, Myh14, Celf1, Cpne6, Msra, Ralgps2, Pcdha6,
Pcdha2, Spint2, Tmem38b, Sema4d, Ifitm10, St6galnac5, Decr1, Pde1a, Sorbs1, Fancl, Cenpa, Wnt7b, Fam114a1, Gabra2, Gap43, Acan, Mgll, Akt1, Yme1l1, Hunk, Trim37, Arhgap5, Tasp1, Coq3, Nacc2,
Suv39h1, Actn2, Klf13, Jpt1
